# FGFR3 KD HUMAN GSE41035 SAMPLE 1019

Organism: Homo sapiens
Source: KEA3, kinase perturbations GEO library
Content: genes that change after a single kinase is perturbed (GEO study)

Genes (337):
AASS, ACYP1, ADGRF2P, ADGRG4, AFAP1L2, AGAP4, AHSA2P, AKAP9, AKR1C4, AMH, AMOT, ANKRD20A2P, ANKRD20A9P, ANKRD36B, ANP32A-IT1, AOC1, AP1S1, ARHGAP33, ARL17B, ARMCX3, ASAP1, ASAP1-IT2, ASF1B, ATAD2, BRCA2,
BRIP1, C14ORF181, C16orf54, C1RL, C5AR1, C6orf141, CCL20, CCZ1B, CD177, CD180, CD40, CDC42-IT1, CDC7, CDCA7, CDT1, CEACAM6, CENATAC, CENPK, CFAP276, CFAP57, CHMP4B, CLDN14, CLEC2B, CMKLR2, COPG2IT1,
CPLX2, CYP24A1, CYP3A5, DAPK1-IT1, DAPL1, DCP1B, DGCR5, DHRS9, DKFZP586B0319, DLST, DMBT1, DNA2, DPY19L2P2, DSPP, DTL, EHBP1L1, EIF3C, EMC3-AS1, EMILIN3, EPHX4, EPR1, EPSTI1, ESPL1, F5, FAM106A,
FAM161B, FAM221A, FAM3C, FAR2P2, FKSG49, FLJ38717, FNDC4, FOXM1, FOXR1, FRMD6-AS1, FTX, GABRE, GALM, GAPDHP62, GAS2L3, GATC, GBP4, GCNA, GMFG, GOLGA4, GOLGA6L5P, GOLGA8A, GOLGA8B, GOLGA8H, GPNMB,
GREP1, GSAP, GTF2H3, GTSE1, GUSBP15, GUSBP3, H19, H2BC8, H4C3, HAMP, HELLS, HERC2P9, HHCM, HNRNPA2B1, HNRNPU, HOXB5, HOXB8, HPGD, ICAM5, ID2B, IFI44L, IGHV1-69, IGLV2-23, IQCC, ISX,
ITGA2, ITGA9-AS1, ITGB4, ITGB7, ITGBL1, KAT2A, KCNA7, KIAA0894, KIF15, KIF18B, KIF23, KIF28P, KIFC3, KLF3-AS1, KRT3, KRT6A, LAMA5, LCP1, LDHAL6A, LDOC1, LILRP2, LIMS3-LOC440895, LINC00342, LINC00537, LINC00597,
LINC01000, LINC01002, LINC01355, LINC01432, LINC02076, LMNB1, LOC100128288, LOC100128868, LOC100129104, LOC100131541, LOC100131564, LOC100131860, LOC100134445, LOC100190986, LOC100272216, LOC100288123, LOC100289333, LOC100289336, LOC100505711, LOC100505727, LOC100506076, LOC100506395, LOC100506501, LOC100506828, LOC100506966,
LOC100507153, LOC100507281, LOC100507625, LOC100509533, LOC100509649, LOC100510009, LOC100510649, LOC100996255, LOC101927138, LOC101929116, LOC114224, LOC145474, LOC149401, LOC202025, LOC339862, LOC439938, LOC440983, LOC441259, LOC642846, LOC727820, LOC728061, LOC729164, LOC729218, LOC91450, LRRC55,
MACC1, MAGEA1, MAGEB1, MALAT1, MAMDC2, MCM2, MCM4, MED18, MEIS3P1, METTL3, MIR181A2HG, MIR646HG, MIS18BP1, MORF4L2, MT-CO1, MT-ND6, MUC16, MXD3, MYL2, MYO19, N4BP2L2, NAP1L2, NBPF10, NBPF12, NCAPG,
NCF2, NDN, NEAT1, NETO2, NFKBIZ, NID1, NKX2-8, NPIPB3, NPIPB5, NR2F2-AS1, NT5E, NUMBL, NUSAP1, NUTM2A-AS1, OPHN1, OVOS2P, PA2G4P4, PALM3, PBK, PCDHB2, PCDHB5, PCDHGA4, PCDHGB5, PCK1, PCLAF,
PDXDC2P, PGF, PILRB, PLAT, PLBD1, PLGLB1, PMS2P9, PNISR, PODNL1, POGZ, POLE, POLQ, POLR2J2, POTEM, PRR11, PTPN13, PTPRK, PYROXD2, RALGAPA2, RBM14-RBM4, REEP1, RFX6, RGS17, RPL37A, RRM2,
RSRP1, RUSC1-AS1, SCAF4, SEMA3A, SH2D3A, SH3BGRL, SHCBP1, SIM2, SIRT2, SLC15A1, SLC20A1, SLC22A3, SLC24A5, SLC35D4, SMA4, SMCR5, SMG1P3, SMR3A, SORL1, SOS1-IT1, SPC25, SPDYE1, SRD5A2, SRSF4, SUZ12P1,
SYNC, TACC3, TAF15, TAPT1-AS1, TCF7, TFPI2, TMEM88, TMT1A, TNFSF15, TOP2A, TOP6BL, TOX2, TRA2A, TRMT13, TSIX, TUBB6, U2AF1, UNC45B, VMP1, VNN2, VPS37A, WASIR1, WNT7A, WSB2, XIST,
XRCC2, ZBTB20-AS1, ZDHHC8BP, ZNF207, ZNF321P, ZNF367, ZNF431, ZNF652, ZNF692, ZNF785, ZNF83, ZWINT
